Scale Mirna Preterm Labor GSE96083 1
Homo sapiens, Enrichr library RNAseq Automatic GEO Signatures Human

Study: GSE96083
Set type: genes differentially expressed between conditions of a GEO RNA-seq study

Up-regulated or higher (250):
GTF2A2, ATP6V0E1, MS4A6A, SLC1A3, CAPNS1, OSCAR, DUSP3, BLOC1S1, LRPAP1, MCEMP1, C19orf38, SUMO1, LAMTOR1, CD300C, SEMA6B, LMO2, PAF1, PFDN1, MYL9, SMCO4, GHITM, CHP1, DNASE1L1, NCKAP1L, MAP2K6,
IFI30, TIPE3, MATCAP1, DRAM1, FCER1G, LGALS1, ARHGDIA, CD163, DERA, POMP, GLTP, SEC11A, BLVRA, MERTK, BRK1, TMEM150B, GALE, ARPC3, PSMB7, LTAP1, ZDHHC20, TSPO, WASF1, SCPEP1, ANXA2,
PIN4, ADAP2, MORF4L1, SRSF9, TK2, ARLN, JPH4, HAVCR2, MEA1, MARCO, PKM, C1orf162, NUBP1, CDK5, MYL12A, IDH1, TSG101, STXBP2, PSPC1, SIGLEC16, ZNF697, RNASE6, GBGT1, TCN2, TRIM7,
GPER1, NANS, CD300E, NETO2, TBC1D8, ATP6V1F, GALK1, LSM6, NDUFB9, MRPL28, ASGR2, MS4A4A, CHMP4A, YWHAE, HMOX1, PARK7, RP11-134F2.8, ITGAM, S100A12, ATP6V1D, CTC-429P9.4, SIGLEC11, CAST, CUX1, TPM3,
RNF7, TRAPPC1, ANXA1, SLC7A7, TP53I3, CTSZ, IFI27L2, TRIR, SIL1, OS9, UNC5A, ADAM9, MAD2L2, ANXA5, S100A10, SMIM12, EIF4E2, GAS6, PPP1R11, SNX2, CARD16, CD99L2, BRMS1, IL1RN, VSIG4,
LDHA, MAGOH, DYNLT1, USF2, C11orf98, SEC61B, NOL3, NKIRAS2, SNW1, TPI1, GAS7, DUSP1, DDRGK1, METTL9, SOCS3, STAC3, ATP6V1E1, PSMC1, UBE2L3, CDC26, EXOSC4, DCTN2, VCAN, NIBAN2, ACADVL,
GLA, MTRNR2L12, ANAPC15, MAPRE1, TMEM11, GNA15, RNASE4, CPT1A, FAM20A, NDUFS2, SMARCD3, SCNM1, RRBP1, NDUFA1, SCN1B, MBD2, AATF, FLVCR2, CTSA, CAPN1, FUCA2, SNX12, PQBP1, GSTO1, GORASP1,
PET100, SH3PXD2B, PGD, ALDH2, SPHK1, SAP18, VIM, SRP14, STK16, BUD31, ANG, P2RX4, GADD45B, CAPG, TNFSF13, TDRD9, ITPKC, ATP5PD, ARHGAP24, SIAE, SAP30BP, CLTB, DYNLRB1, RAB32, LRRC59,
CCRL2, ITGA7, CLMN, HTRA1, GADD45A, EPHB2, BATF, EMILIN2, NEDD8, PDAP1, CCDC69, HTATIP2, VWA5A, TRPM2, CD151, DNAJC7, COX17, EXT1, ARPC1B, PCMT1, COA6, NOL7, MYDGF, LILRB4, RP11-343C2.11,
CYP1B1, AIF1, PARL, CYBA, TREML1, STEAP3, TBC1D2, DCTN3, ENO1, SLC46A2, CLTA, CLN3, KIAA0930, IL10, COX5B, NUDT16, SNAPIN, SLC25A20, PSMC3, ILK, LAMTOR2, BABAM2, ARHGDIB, LAPTM4A, CLU

Down-regulated or lower (250):
ABCD2, ABLIM1, ACACB, ACVR2B, ADAMTS10, ADGRE4P, ADNP, AGAP1, AGAP4, AGFG2, ANKRD36BP2, AOC3, ATF7IP2, ATM, ATOSA, ATP6V0A2, ATP8A1, BACH2, BCL11B, BCL9L, BDH1, BICDL1, CAMK4, CARNMT1, CASD1,
CBLB, CBX5, CCND2, CCR3, CD200R1, CD28, CD3G, CD40LG, CD46, CD96, CDC42SE2, CDR2, CEP290, CEP295, CES3, CFAP97, CIPC, CNNM3, CNOT6L, CNR2, CRY1, CTB-133G6.1, CYLD, DBP, DCAF16,
DENND11, DGKE, DIP2A, DIPK1A, DOCK9, DYRK2, EDRF1, EEF2K, EEIG1, ELK4, EP400P1, FAM120C, FAM169A, FAM43A, FANCD2, FANCF, FANCM, FGF23, FLVCR1, FMNL3, FNBP4, FOXO1, GALNT12, GAN, GARRE1,
GCC2, GCNT4, GLS, GPR157, GPR174, GPR68, GRPEL2, GSE1, GVINP1, HIC1, HOOK1, HRH4, IARS1, IDO1, IGSF9B, IKZF2, IL5RA, IL7R, INPP4B, ITGA6, ITK, ITM2C, ITPKB, JADE2, KBTBD6,
KIF20B, KLF12, KLHL3, KLHL36, KLRG1, LANCL1, LEF1, LMO7, LPIN1, LRATD2, LRIG1, LRIG2, LRRN3, LY75, LY9, MAGEE1, MGA, MGAT4A, MICU3, MOSMO, MPHOSPH9, MRTFB, MSI2, MTX3, MYBL1,
NAA16, NDC1, NDFIP2, NELL2, NEMP1, NFATC2, NKTR, NLRC3, NOG, NPAT, NR3C2, NRCAM, NUP160, OSGEPL1, OXNAD1, P2RY10, PAQR8, PARP15, PATJ, PDE3B, PDE4B, PDIK1L, PDP2, PKN2, PLEKHA1,
PLXNA3, POGLUT3, POLR1B, PPP1R12B, PRIM1, PRKACB, PRSS33, PTPN4, PURA, PZP2P, RAD1, RAPGEF6, RASGRF2, RASGRP1, RCAN3, RFC5, RFX7, RHOH, RIF1, RNF144A, RORA, RP11-113D6.10, RP11-704M14.2, RPS6KA5, RRP1B,
RTTN, SACS, SATB1, SBK1, SCMH1, SDR42E1, SIDT1, SIGLEC8, SLAIN1, SLC16A10, SLC38A1, SLC41A1, SLC4A10, SLC5A3, SLC7A6, SLFN12L, SMC2, SMPD3, SNX25, SP4, SPEF2, SPNS3, SPOCK2, STAG3L3, STAT4,
STK26, STMN3, SYNE2, SYNRG, SYTL2, TARBP1, TASOR2, TBC1D32, TBC1D4, THEM4, THEMIS, TMC8, TMEM181, TMEM263, TMEM63A, TRABD2A, TRAC, TRAF5, TRERF1, TRIB2, TTC22, TTC3, TXK, UBASH3A, UGT2B11,
UNC119B, UNG, USPL1, UTP20, VPS13A, WEE1, ZBTB25, ZBTB42, ZFP1, ZFP36L2, ZNF10, ZNF140, ZNF440, ZNF507, ZNF540, ZNF550, ZNF600, ZNF721, ZNF749, ZNF75D, ZNF827, ZNF831, ZSCAN12, ZSCAN26, ZXDB
